Organism: Homo sapiens
Source: Harmonizome dataset Tahoe Therapeutics Tahoe 100M Perturbation Atlas
Set type: drug perturbation
Association: gene-drug perturbation associations by differential expression of gene following drug perturbation
Measurement: gene expression by RNA-seq

Increased expression (100):
- PPP1R15A (protein phosphatase 1 regulatory subunit 15A)
- SQSTM1 (sequestosome 1)
- HDAC9 (histone deacetylase 9)
- CTNNB1 (catenin beta 1)
- BIRC3 (baculoviral IAP repeat containing 3)
- H1-0 (H1.0 linker histone)
- KLF10 (KLF transcription factor 10)
- HNRNPA2B1 (heterogeneous nuclear ribonucleoprotein A2/B1)
- PTMA (prothymosin alpha)
- EGR1 (early growth response 1)
- TMSB10 (thymosin beta 10)
- HSP90AA1 (heat shock protein 90 alpha family class A member 1)
- B2M (beta-2-microglobulin)
- TXNIP (thioredoxin interacting protein)
- DSPP (dentin sialophosphoprotein)
- ZNF292 (zinc finger protein 292)
- KRT17 (keratin 17)
- TPT1 (tumor protein, translationally-controlled 1)
- LOC102724023 (glutamine amidotransferase class 1 domain containing 3B)
- DST (dystonin)
- EZR (ezrin)
- PLEC (plectin)
- JUN (Jun proto-oncogene, AP-1 transcription factor subunit)
- DSCAM (DS cell adhesion molecule)
- GULP1 (GULP PTB domain containing engulfment adaptor 1)
- SKIL (SKI like proto-oncogene)
- RPL23 (ribosomal protein L23)
- KRT8 (keratin 8)
- RPS6 (ribosomal protein S6)
- GAPDH (glyceraldehyde-3-phosphate dehydrogenase)
- EMP1 (epithelial membrane protein 1)
- EIF1 (eukaryotic translation initiation factor 1)
- MYH9 (myosin heavy chain 9)
- H3-3B (H3.3 histone B)
- RPL35A (ribosomal protein L35a)
- FOSL1 (FOS like 1, AP-1 transcription factor subunit)
- BRD2 (bromodomain containing 2)
- LMNA (lamin A/C)
- KLF5 (KLF transcription factor 5)
- TIPARP (TCDD inducible poly(ADP-ribose) polymerase)
- RPS3 (ribosomal protein S3)
- PTPRN2 (protein tyrosine phosphatase receptor type N2)
- CYP1A1 (cytochrome P450 family 1 subfamily A member 1)
- KRT18 (keratin 18)
- HNRNPH1 (heterogeneous nuclear ribonucleoprotein H1)
- RSRC2 (arginine and serine rich coiled-coil 2)
- RBM39 (RNA binding motif protein 39)
- HIVEP2 (HIVEP zinc finger 2)
- YWHAE (tyrosine 3-monooxygenase/tryptophan 5-monooxygenase activation protein epsilon)
- DDX5 (DEAD-box helicase 5)
- PRRC2C (proline rich coiled-coil 2C)
- HMGA1 (high mobility group AT-hook 1)
- PMEPA1 (prostate transmembrane protein, androgen induced 1)
- ACTG1 (actin gamma 1)
- SMC4 (structural maintenance of chromosomes 4)
- FTL (ferritin light chain)
- TNFAIP3 (TNF alpha induced protein 3)
- RPS8 (ribosomal protein S8)
- CENPF (centromere protein F)
- PHLDA1 (pleckstrin homology like domain family A member 1)
- NEDD4L (NEDD4 like E3 ubiquitin protein ligase)
- LPP (LIM domain containing preferred translocation partner in lipoma)
- NFAT5 (nuclear factor of activated T cells 5)
- RPS19 (ribosomal protein S19)
- PTPRK (protein tyrosine phosphatase receptor type K)
- BCL3 (BCL3 transcription coactivator)
- SPAG9 (sperm associated antigen 9)
- YWHAB (tyrosine 3-monooxygenase/tryptophan 5-monooxygenase activation protein beta)
- SIPA1L3 (signal induced proliferation associated 1 like 3)
- STAT1 (signal transducer and activator of transcription 1)
- TOP2A (DNA topoisomerase II alpha)
- RPL19 (ribosomal protein L19)
- KMT2C (lysine methyltransferase 2C)
- HLA-A (major histocompatibility complex, class I, A)
- TAF15 (TATA-box binding protein associated factor 15)
- RPL26 (ribosomal protein L26)
- KDM6B (lysine demethylase 6B)
- CREB5 (cAMP responsive element binding protein 5)
- TMSB4X (thymosin beta 4 X-linked)
- HSP90AB1 (heat shock protein 90 alpha family class B member 1)
- EIF4G2 (eukaryotic translation initiation factor 4 gamma 2)
- TRA2B (transformer 2 beta homolog)
- NR1D2 (nuclear receptor subfamily 1 group D member 2)
- ANKRD12 (ankyrin repeat domain 12)
- JMJD1C (jumonji domain containing 1C)
- RPL37A (ribosomal protein L37a)
- LIMA1 (LIM domain and actin binding 1)
- AGPAT5 (1-acylglycerol-3-phosphate O-acyltransferase 5)
- RPLP1 (ribosomal protein lateral stalk subunit P1)
- BHLHE41 (basic helix-loop-helix family member e41)
- BAZ1B (bromodomain adjacent to zinc finger domain 1B)
- TUBB4B (tubulin beta 4B class IVb)
- NFKBIA (NFKB inhibitor alpha)
- LCN2 (lipocalin 2)
- KLF6 (KLF transcription factor 6)
- HMGB2 (high mobility group box 2)
- LAMB3 (laminin subunit beta 3)
- GSTP1 (glutathione S-transferase pi 1)
- AHR (aryl hydrocarbon receptor)
- SOX4 (SRY-box transcription factor 4)

Decreased expression (100):
CEACAM5, GMDS, FGFR2, NPSR1, GFPT1, SLC7A11, PDIA3, PRSS3, HSP90B1, ZCCHC7, CD55, CEMIP, FTH1, CEACAM6, IARS1, LMO7, GPRC5A, COG5, HYOU1, TMC5, MUC17, TMEM45B, RALGAPA2, P4HB, BCL2L1,
SH3RF1, COG6, MON2, VEGFA, TNRC18, STK24, SEL1L, LRBA, EHBP1, MGAM2, GARS1, ATM, SRP54, PIP5K1B, SLCO1B3, AOPEP, PMM2, MBNL2, ESRP1, COPA, ST14, TNIK, TFG, VMP1, SAMD12,
TRIM2, UMAD1, HSD17B12, NBAS, PDXDC1, ACSS2, MTHFD2, SEC24D, RBCK1, CASK, CLINT1, FLNB, MCU, TRAM1, CD46, ANXA11, PTEN, ABHD17C, SCD, ASNS, BTBD9, ARFGEF3, FAM13A, UBAC2, TBC1D23,
GPX2, NEK7, ADAM10, LMAN1, MMAB, GDA, CDK13, POTEF, GOLGA4, RARS1, CEACAM1, AVL9, ZNF75D, UBE4A, PTPN12, PLSCR1, FBXW7, PGM3, SEC31A, ITGA6, TM9SF3, CLMN, OSBPL10, BIRC6, NUS1

Set: Harringtonine_KATO III
Harringtonine perturbation in KATO III cell line (Tahoe Therapeutics)
